Organism: Homo sapiens
Source: Harmonizome dataset NIBR DRUG-seq U2OS MoA Box Gene Expression Profiles
Set type: drug perturbation
Association: gene-drug perturbation associations by differential expression of gene following drug perturbation
Measurement: gene expression by RNA-seq

Increased expression (3):
TMEM258, MRPL13, MYL2

Decreased expression (2):
- PSMC3IP (PSMC3 interacting protein)
- COL1A1 (collagen type I alpha 1 chain)

Gene list: DA-32-QL71_1uM
Dose=1uM, Namodenoson, Adenosine A3 Agonists targeting ADORA3 (Novartis, 3035850)
Link: https://pubchem.ncbi.nlm.nih.gov/compound/3035850
